Gene list: Canagliflozin_NCI-H460
Species: Homo sapiens
Database: Harmonizome dataset Tahoe Therapeutics Tahoe 100M Perturbation Atlas
Description: Canagliflozin perturbation in NCI-H460 cell line (Tahoe Therapeutics)
Set type: drug perturbation
Association: gene-drug perturbation associations by differential expression of gene following drug perturbation
Measurement: gene expression by RNA-seq

Increased expression (100):
CDH11, MCL1, EFNA5, PSD3, PDE10A, GDA, ASPH, PDE4D, IGFBP3, DST, EPB41L3, COL5A2, KYNU, PCBP3, FNDC3B, SAMD4A, ADAMTS6, LIMCH1, NPAS2, SPTBN1, PDLIM5, PM20D1, DYNC1H1, DOCK4, MSN,
GRAMD1B, SPOCK1, AGAP1, DCBLD2, TRIO, PYGL, SLC39A8, COL8A1, RPL7A, MFF, BCAR3, SRGAP1, PTEN, HNRNPA1, RPS12, SMOC1, EEF1A1, NRCAM, COL4A6, HERC4, COL4A5, VMP1, MAML3, ADGRD1, CTSC,
GBE1, SLC2A3, CDH13, IGF2BP3, LAMC1, TBC1D8, IMMP2L, TNIP1, PITPNC1, CD109, FLNB, ATXN1, AKAP13, GPRC5A, RPL3, SLC7A2, TGFBR1, MYH9, EEF2, NEK7, ITPRID2, TGFBI, WWTR1, MYOF, RPL21,
UTY, SLC25A5, FN1, AP1S3, RPL37A, CRIM1, TFPI2, DNER, USP9X, SFPQ, PHLDA1, TMX4, SEMA3A, PPFIBP1, AKT3, EXOC4, SRRM2, NAMPT, MAP4K4, OGT, MAP3K20, GIGYF2, ABL1, GAPDH, RAB3B

Decreased expression (100):
HSPA5 HSP90B1 CD55 PTMA TPT1 VIM CANX RPLP1 RPL35A GNAS ERO1A DPP10 CYP1B1 NUCKS1 HSP90AB1 TM4SF1 RPS24 PDIA3 BZW1 HSPD1 RGS2 RPLP0 NPEPPS PDIA4 FTH1
HSP90AA1 HLA-B RPL34 USP3 CXCL8 VDAC1 P4HA1 KDM3A KPNB1 ARL6IP1 EIF4A1 SCD MXI1 RPL12 RPS6 WDR45B CNOT2 PNRC1 ERC2 MATR3 HMGB1 YWHAZ SLC25A36 ARF1 SOX4
MORF4L2 RSL1D1 TKT TAX1BP1 YBX1 BZW2 TMEM123 FBXO11 MDM2 FOXC1 S100A10 RPL6 RAB7A FTL ZMYM2 OGA ATP1B1 NAP1L1 TMSB10 TMEM263 STK17A RHOB NFE2L2 LMAN1 TMSB4X
RBPJ FUS TUBB BTG1 UGCG RPS21 PDE3A ATP5F1B NCOA7 S100A6 HBP1 PAG1 STAU1 PERP ANXA2 NEFL ANTXR1 CADM2 RPL4 IFIH1 FAM13A LGALS3 CBX3 AKR1C1 RPS28
